Glipizide-2500 mg/kg in CMC-Rat-Liver-0.25d
Rattus norvegicus, Enrichr library DrugMatrix

Set type: genes differentially expressed in rat or human cells and tissues after a compound
Resource: https://ntp.niehs.nih.gov/drugmatrix/

Up-regulated or higher (327):
Abat, Abcb11, Abcb6, Acaa2, Acadl, Acads, Acadvl, Acox2, Adora3, Agpat2, Ahcy, Akr1a1, Alad, Alas1, Amfr, Apcs, Apoa2, Apoa5, Apoe, Arf5, Arl8b, As3mt, Asgr1, Asgr2, Aspg,
Tat, Atp1b1, Atp5f1d, Atp5mc1, Atp5mf, Atp6v0b, Azgp1, Babam2, Bola1, Bsg, Bud31, C1qa, C1qb, C1qc, C2, C5h1orf50, Carhsp1, Cbs, Cd74, Cdh17, Cela1, Cfap20, Chchd3, Chkb, Churc1,
Cib1, Cisd3, Cldn3, Clk4, Clpp, Cmbl, Comt, Comtd1, Cope, Cops4, Cops6, Cops9, Cox19, Cox7b, Csad, Ctsf, Ctsl, Cyp2a2, Cyp2c22, Cyp2c6, Cyp7a1, Dcxr, Decr1, Depp1, Dexi,
Diaph1, Dnajc15, Dnlz, Dnpep, Dpm2, Dus1l, Dusp11, Eef2, Enc1, Etfb, Ethe1, Exosc4, Exosc5, F10, Fabp1, Fahd2a, Fam98a, Fbxo9, Fbxw5, Fcgrt, Fcna, Fkbp11, Flna, Ftcd, Gadd45gip1,
Gamt, Gchfr, Gck, Gda, Glyatl2, Gmppa, Gnmt, Gpx3, Gstp1, Gstt3, Guk1, Haao, Hadh, Hcfc1r1, Herpud1, Hexa, Hmga2, Hp, HSD3B, Hspe1, Ibsp, Idi1, Isca2, Itih3, Itpa,
Kcna2, Khk, Lage3, Lamp1, Lamtor2, Lamtor4, Ldha, Ldhal1, Lhpp, LOC100125365, Luc7l2, Macrod1, Map2k5, Mbl1, Mdh2, Mfsd2a, Mgmt, Mif, Mpc1, Mpnd, Mpp1, Mpst, Mrpl15, Mrpl16, Mrpl27,
Mrpl28, Mrpl41, Mrps11, Mrps23, Mrps25, Mrps33, Mrps35, Msmo1, Msrb1, Mterf4, Mvd, Mvk, Naxd, Naxe, Ncln, Ndufa3, Ndufa5, Ndufb5, Ndufb7, Ndufb8, Ndufs7, Nedd8, Nfib, Nherf1, Ninj1,
Nlgn2, Nme2, Nme3, Nr0b2, Nr1h4, Ntmt1, Nupr1, Oas1k, Os9, Pabir1, Pacc1, Park7, Paxx, Pdia5, Pemt, Pet100, Pfdn1, Pgcka1, Phlda3, Phpt1, Pitpnb, Pkdcc, Plbd2, Pmpca, Pmvk,
Polg2, Pop5, Ppa1, Ppcs, Ppp1r3c, Prelid1, Proc, Prodh1, Prodh2, Prxl2b, Psma4, Psmb10, Psmb3, Psmb7, Psmc2, Psmd13, Psmd3, Psmd4, Psme1, Psme2, Pxmp4, Rab17, Ran, Rarres2, Rbbp7,
Rbis, Rbks, Rbp1, Rdh16, Retsat, RGD1561181, RGD1563521, RGD1564906, RGD1565157, Rpl10, Rpl12, Rpl23, Rpl29, Rpl32, Rpl39, Rpl6, Rps10, Rps11, Rps15, Rps17, Rps19, Rps20, Rps3a, Rps6, Rps8,
Rpsa, Rrbp1, Rtcb, S100a13, S100a16, Sars1, Sdhb, Secisbp2l, Selenof, Selenow, Sephs2, Serf2, Serpina10, Serpina3n, Slc22a1, Slc22a18, Slc22a7, Slc25a25, Slc39a4, Slc4a2, Smad5, Snrnp27, Snrpb, Sod1, Son,
Spp2, Ssr2, Ssx2ip, St3gal6, Stac3, Stard10, Stx5, Sult1a1, SULT1C1, Tagln2, Tbca, Tcea3, Tfrc, Tgm2, Thap3, Timm10, Timm10b, Timm13, Timm8a1, Tmed9, Tmem147, Tmem176a, Tmem205, Tmem223, Tmem256,
Tmem53, Tmem97, Tob2, Trappc5, Trappc6a, Tsc22d3, Tsku, Tst, Ttc1, Ttc13, Txndc15, Tyrobp, Ubl3, Uqcc2, Uqcrh, Urod, Use1, Uxt, Vkorc1, Vps51, Wbp1l, Wdr83os, Wfdc2, Xylb, Yipf1,
Ywhag, Zfp354a

Down-regulated or lower (273):
Aadat, Abcc2, Abhd14b, Acadm, Acly, Acox1, Acsl1, Acsl4, Adh1c, Adhfe1, Adi1, Adss2, Adtrp, Agl, Akap4, Akr1c14, Akr1d1, Alb, Aldh3a2, Aldh6a1, Amacr, Ammecr1l, Ang, Aox1, Armcx2,
Atp5f1a, Atp5mc3, Atp5pb, Baat, Bcap31, Bcas2, Bet1, Bkgd, Bzw1, C17h6orf62-ps1, C1s, C3, C4bpa, C4bpb, C9, Ca3, Calm2, Canx, Ccdc47, Ccnl1, Cd1d1, Cdc42, Cdh1, Cdo1, Cdv3l1,
Cept1, Ces1c, Cfi, Chpt1, Cisd1, Clp1, Clpx, Cltc, Coa5, Copa, Cp, Cpb2, Cpq, Cpt1a, Creg1, Crot, Cth, Ctsc, Cxcl12, Cyb5a, Cycs, Cyp1a2, Cyp2c11, Cyp2e1, Cyp3a18,
Cyp3a23-3a1, Ddc, Ddx6, Degs1, Dek, Dgat2, Dhtkd1, Dpyd, Dpys, Dstn, Ebp, Ece1, Echs1, Eci3, Ehhadh, Eif5, Emc3, Enpep, Enpp2, Enpp3, Ephx1, Fabp7, Fads1, Fam120a, Fasn,
Fbp1, Fetub, Fgb, Fh, Fmo1, Fmo3, Fndc3a, Fth1, G0s2, G6pc1, Gc, Gjb1, Gk, Glod5, Glul, Gne, Gnpnat1, Gpbp1, Gspt1, Gsta2, Gstm1, Gsta3, Gucy1b2, Hacl1, Hadhb, Hal,
Hao2, Havcr1, Helz2, Hibadh, Hmgb1, Hnrnpk, Hrg, Hsd17b2, Hsd17b6, Hspa5, Icam1, Id2, Insig2, Kat2b, Kdelr2, Pnp, Klkb1, Kmo, Kynu, Lamp2, Lcat, Lgals8, Lmbrd1, LOC120102456, LOC685548,
Lrpprc, Lypla1, Mag, Man1a1, Manf, Marchf6, Mat1a, Mgst1, Mrfap1, Mtarc1, Mtor, Mtss1, Myh9, Napa, Ndfip1, Nedd4, Net1, Nfe2l2, Nit1, Nit2, Nnt, Npm1, Nrep, Nsdhl, Osgin1,
Otc, P4hb, Pah, Pcbp1, Pdia3, Pdia4, Pgrmc1, Phb2, Pigr, Plg, Pon1, Pon2, Popdc2, Ppif, Prdx1, Prkd3, Psma1, Psma2, Psmd11, Pts, Pyroxd2, Rad23b, Rbm39, Reep6, Reln,
RGD1309362, RGD1565889, Rheb, Rida, Rmnd5a, Rnase4, Rnf10, Rraga, RT1-Da, Sc5d, Scp2, Sdcbp, Selenop, Serp1, Serpina3c, Serpina3m, Serpind1, Serping1, Sert1, Sigmar1, Slc10a1, Slc19a2, Slc25a20, Slc25a3, Slc25a30,
Slc37a4, Slc38a3, Slco1a1, Slco2b1, Slpi, Smim14, Snw1, Spcs3, Sptbn1, Srd5a1, Srsf11, Srsf5, Stradb, Sub1, Suclg1, Sult2a1, Sypl1, Tars1, Tcp1, Thada, Timm23, Tm9sf2, Tmbim6, Tmed2, Tpt1,
Tram1, Tspan12, Ttn, Txn1, Txndc12, Txnip, Ubqln1, Ugdh, Ugp2, UGT1A6, Ugt2b15, Upb1, Uqcrc2, Uso1, Vdac2, Vtn, Wbp2, Ybx1, Zfp36l1, Zfp638, Zfx, Znrf1
